Organism: Homo sapiens
Source: Harmonizome dataset LINCS L1000 CMAP Signatures of Differentially Expressed Genes for Small Molecules
Set type: small molecule perturbation
Association: gene-small molecule associations by differential expression of gene following small molecule perturbation
Measurement: gene expression by L1000 assay

Increased expression (42):
ADGRG6, CD55, COL10A1, IFIT3, SPON1, OAS3, PLBD1, TCIM, CLGN, TAP1, SQSTM1, FAIM, PIR, ID1, PLSCR1, BST2, CDKN1A, IRS2, UBE2L6, HERC5, KRT8, IFI35, CPT1A, SLC7A11, ABCC5,
MEGF9, N4BP2L1, IFI27, ID4, KRT18, APOL1, ABCG1, LACTB2, ETS2, GCH1, H2AX, IFI30, STAT1, IFI6, HSD17B2, AEBP1, 1060P11.3

Decreased expression (71):
ALDH1A3, BNIP3, CAV1, CCNB2, CD44, CFLAR, COL1A2, CXCL12, CXCL13, DHCR24, DHCR7, DKK1, DPT, EFEMP1, EGR1, EPB41L3, EPHA3, FABP7, FGFBP1, GALNT2, GLIPR1, HMGCR, HMGCS1, IDI1, IGF1R,
IGFBP3, IGFBP5, IGL, INSIG1, JAG1, KRT14, KRT5, LGALS3, LRRC17, LRRN3, LSS, LTF, LUM, MAF, MALL, MGP, MS4A1, MSMO1, MT1E, MT1F, MT1G, MT1X, NIBAN1, NRN1, OAT,
PEG10, PLOD2, PTN, S100A7, SCD, SERPINA5, SFRP1, SLC16A3, SLC2A1, SOX9, SQLE, TCF4, TGFBI, TGFBR2, TNC, TNFRSF17, TNS1, TPM2, VEGFC, VTCN1, ZBTB18

Gene set: BRD-K50168500_canertinib_HA1E_24_h_3.33_um
